VKORC1L1
Homo sapiens, CM4AI KOLF21J CRISPRi Gene Perturbation Atlas, Harmonizome

Up-regulated genes (219):
GALNT15, PRR20G, HSPB1, SLC10A5, ZACN, CATSPER3, HPR, SLC35B4, ZBTB42, CCDC70, SLC39A5, ZNF566, PAN2, GPR19, PTER, GAPDH, MIS18A, VPS52, TUBB1, SGCA, CMTM5, H1-6, N4BP3, TOMM40L, NANOGNB,
ZNF460, RPL7A, ZC3H11D, P2RX1, ZBTB9, HBA1, AQP6, TINAGL1, MYO1A, MS4A13, BDKRB2, ZBTB49, GOLGA7B, S100P, USH1G, SERF2, ARHGAP20, FMO4, CRYBB2, P2RX2, MEAF6, ARMS2, IHO1, ACOX1, ESAM,
GPR85, HS3ST6, NDUFB6, FPR1, GALNT13, ALB, ZNF492, C9orf43, LIPK, XRRA1, VCX3A, PTPN20, CAMK2B, CEL, DNAJC19, TAS2R41, BCL2L13, MAP1LC3C, CPB2, MYLK3, BLNK, ARID3C, RPL26, NPM1, TMPRSS11A,
MIF, CROCC2, CLEC2B, SERPINA11, CRISPLD2, NR1I3, STARD6, TRPC5OS, MAG, OCM, MBOAT4, PDIA2, COL9A2, CCDC87, TCF7, HES5, TAF9B, LDHB, MRLN, METTL1, H2BC14, CNTN6, IRAG2, H3C14, RPL13,
DRD2, SPMIP7, SARM1, LRRD1, ACKR5, GCSAML, RPSA, CLEC18B, TEX48, SLC46A3, PDCD10, ACP2, GATA3, GDI2, IFITM5, OR2B6, CTRL, CFAP65, B9D1, NMUR1, ISL2, CYTH1, CPLX3, FRK, OXNAD1,
LY96, TAS2R10, KRIT1, SLITRK1, ENO1, ADRA1A, CYLC1, CYP2D6, H4C11, PATE4, H2AZ1, OSGIN1, ITGB3, RNF39, WDR3, PSMA8, LRRC25, CHIT1, FGF10, FAM177B, MAL, PTK6, CTNNA3, RGS9BP, GDF7,
CHRNG, KASH5, ERICH4, HYLS1, ASB5, OR51I2, EDEM1, ADORA2B, NDUFS8, WDR38, ENPP6, RBM12B, TCF3, TMPRSS7, FOXI2, SPINK13, TGM6, ADAD2, TM2D2, OR13A1, TGM3, CZIB, YAP1, SCNN1D, PRG4,
TSEN2, CALR3, KLHL33, DHRS7C, PCDHA2, ROBO4, RPS18, FAM149B1, PRDM9, LRRC24, MT1E, KLC1, NEURL3, WT1, GRAP2, PTPN4, OR2A25, WDR43, RCBTB2, BTG1, SIX3, PMP2, LRRC72, SH3TC1, S100A14,
EPHA5, DNAJB13, COQ9, EIF2S3B, C1QL4, CFB, GDF6, IFITM2, STK3, CLCF1, DCST1, TDRD9, ZNF474, CFAP141, TSTD2, ZNF705D, PGAM4, RHOXF2, OLIG2
